# CRCGN009_HEPG2_24H:D14

Organism: Homo sapiens
Source: Harmonizome dataset Carcinogenome Chemical Perturbation Carcinogenicity Signatures
Set type: small molecule perturbation
Association: gene-small molecule perturbation associations by differential expression of gene following small molecule perturbation
Measurement: gene expression by L1000 assay

acrolein 20.4 um perturbation at 24 h in HEPG2 (Carcinogenome)

Increased expression (29):
INPP4B, STIMATE, GSTZ1, PRKCH, ABCC5, LCN2, INTS3, IKBKE, VAV3, HERC6, EPHB2, MICALL1, SNAP25, HLA-DMA, SFTPB, TIAM1, MAPKAPK5, ADO, UBQLN2, EVL, MAP7, PPARG, POLR2F, PIGH, GINS3,
NOTCH1, NFATC4, ZFP36, IKZF1

Decreased expression (27):
LDHD, CDC20, IDH1, TRIB3, SLC25A13, TLCD3A, C2CD5, DNAJA3, PEG10, TLE1, HSPB1, CCNB1, OXA1L, HSD17B11, ZNF586, CSK, GNAS, ITGAE, NRIP1, SLC7A5, TNFRSF21, HMGCS1, CCDC86, NR2F6, NGLY1,
AP3S1, ST6GALNAC2
